LJP006 BT20 24H-PI-103-0.37
Homo sapiens, Enrichr library LINCS L1000 Chem Pert

Set type: genes differentially expressed after treatment with a drug or compound
Resource: https://clue.io/

Up-regulated or higher (101):
ABCA1, ABCC3, ABHD4, ADIRF, APOC1, AZGP1, BAZ2B, BCL3, BCL6, BRD8, BTG1, C5AR1, CAST, CBLB, CCDC28A, CCL20, CCL4, CDC42BPA, CFB, CHI3L1, CHL1, CPD, CPVL, CST1, CYP4B1,
DHRS3, DNAJB2, EFNA1, EPHA3, ERBB3, FKBP1B, FOXO4, GABARAPL1, GADD45B, GLUL, GPM6B, GRN, H1-0, H1-2, H2AC6, H2BC21, H2BC5, H3C10, HBP1, HCLS1, HECA, HSPA1A, HTRA1, IGF1R, INSR,
IRS2, KLF9, KLHDC2, KLHL24, LBH, LGALS8, LTBP1, LUC7L3, LXN, MARCKS, MINDY1, MVP, MXRA7, MYO6, N4BP2L1, NBR1, NDFIP1, NEAT1, NOS3, PGF, PGGHG, PIK3IP1, PLAAT4, PLCB1, PLVAP,
PPBP, PPFIBP2, PRKAR2B, PTN, RAB13, RALGDS, RBM47, RGL1, RSRP1, SAT1, SATB1, SELENOP, SOS2, SOX4, TFPI, TIMP3, TMEM50A, TNS3, TOB1, TPBG, TRAPPC6A, TSC22D3, VAV3, WDTC1, WIPI1,
YPEL5

Down-regulated or lower (82):
- AK4 (adenylate kinase 4)
- AKR1B10 (aldo-keto reductase family 1 member B10)
- ANXA3 (annexin A3)
- BNIP3 (BCL2 interacting protein 3)
- CCT2 (chaperonin containing TCP1 subunit 2)
- CD24 (CD24 molecule)
- CDC25A (cell division cycle 25A)
- CDC6 (cell division cycle 6)
- CDCA4 (cell division cycle associated 4)
- CDK4 (cyclin dependent kinase 4)
- CDKN2A (cyclin dependent kinase inhibitor 2A)
- CSE1L (chromosome segregation 1 like)
- CSRP1 (cysteine and glycine rich protein 1)
- CTPS1 (CTP synthase 1)
- CYCS (cytochrome c, somatic)
- DHCR7 (7-dehydrocholesterol reductase)
- ENO1 (enolase 1)
- FABP5 (fatty acid binding protein 5)
- FEN1 (flap structure-specific endonuclease 1)
- FOSL1 (FOS like 1, AP-1 transcription factor subunit)
- GAL (galanin and GMAP prepropeptide)
- GDI2 (GDP dissociation inhibitor 2)
- GPI (glucose-6-phosphate isomerase)
- HK2 (hexokinase 2)
- HSP90AB1 (heat shock protein 90 alpha family class B member 1)
- HSPA8 (heat shock protein family A (Hsp70) member 8)
- HSPD1 (heat shock protein family D (Hsp60) member 1)
- IFIT1 (interferon induced protein with tetratricopeptide repeats 1)
- IRAK1 (interleukin 1 receptor associated kinase 1)
- KLF4 (KLF transcription factor 4)
- KRT17 (keratin 17)
- KRT6A (keratin 6A)
- KRT6B (keratin 6B)
- LAP3 (leucine aminopeptidase 3)
- LAPTM4B (lysosomal protein transmembrane 4 beta)
- LOC100505650
- MCM10 (minichromosome maintenance 10 replication initiation factor)
- MGP (matrix Gla protein)
- MICAL2 (microtubule associated monooxygenase, calponin and LIM domain containing 2)
- MMP12 (matrix metallopeptidase 12)
- MMP7 (matrix metallopeptidase 7)
- MRPL12 (mitochondrial ribosomal protein L12)
- MTCH2 (mitochondrial carrier 2)
- MYBL1 (MYB proto-oncogene like 1)
- MYBL2 (MYB proto-oncogene like 2)
- NOC3L (NOC3 like DNA replication regulator)
- NOLC1 (nucleolar and coiled-body phosphoprotein 1)
- NPR3 (natriuretic peptide receptor 3)
- NR2F6 (nuclear receptor subfamily 2 group F member 6)
- NRG1 (neuregulin 1)
- PAICS (phosphoribosylaminoimidazole carboxylase and phosphoribosylaminoimidazolesuccinocarboxamide synthase)
- PGAM1 (phosphoglycerate mutase 1)
- PGK1 (phosphoglycerate kinase 1)
- PGM1 (phosphoglucomutase 1)
- PKM (pyruvate kinase M1/2)
- PNP (purine nucleoside phosphorylase)
- PPA1 (inorganic pyrophosphatase 1)
- PPARG (peroxisome proliferator activated receptor gamma)
- PPIF (peptidylprolyl isomerase F)
- PTDSS1 (phosphatidylserine synthase 1)
- QDPR (quinoid dihydropteridine reductase)
- RANBP1 (RAN binding protein 1)
- RFC5 (replication factor C subunit 5)
- RRM1 (ribonucleotide reductase catalytic subunit M1)
- S100A2 (S100 calcium binding protein A2)
- S100A7 (S100 calcium binding protein A7)
- SDF2L1 (stromal cell derived factor 2 like 1)
- SERPINB5 (serpin family B member 5)
- SFN (stratifin)
- SLC16A3 (solute carrier family 16 member 3)
- SOX9 (SRY-box transcription factor 9)
- SPATS2L (spermatogenesis associated serine rich 2 like)
- SPRR1A (small proline rich protein 1A)
- SRM (spermidine synthase)
- SRP72 (signal recognition particle 72)
- TAF1D (TATA-box binding protein associated factor, RNA polymerase I subunit D)
- TLCD3A (TLC domain containing 3A)
- TPM1 (tropomyosin 1)
- TRIP13 (thyroid hormone receptor interactor 13)
- TUBB (tubulin beta class I)
- TUBB3 (tubulin beta 3 class III)
- TYMS (thymidylate synthetase)
